Gene list: LEFTY2
Species: Homo sapiens
Database: Harmonizome dataset CM4AI KOLF21J CRISPRi Gene Perturbation Atlas
Description: left-right determination factor 2. This gene encodes a member of the TGF-beta family of proteins. The encoded protein is secreted and plays a role in left-right asymmetry determination of organ systems during development. The protein may also play a role in endometrial bleeding. Mutations in this gene have been associated with left-right axis malformations, particularly in the heart and lungs. Some types of infertility have been associated with dysregulated expression of this gene in the endometrium. Alternative processing of this protein can yield three different products. This gene is closely linked to both a related family member and a related pseudogene. Alternate splicing of this gene results in multiple transcript variants. [provided by RefSeq, Feb 2010] (NCBI Entrez Gene Database, 7044)
Set type: gene perturbation
Association: gene-gene perturbation associations by differential expression of gene A following perturbation of gene B
Measurement: gene expression by RNA-seq

Increased expression (253):
SERPIND1, RASSF10, C6orf118, SCGB1A1, TRPA1, SIGLEC1, KCNJ1, PCDH12, OSGIN1, ZNF648, MC1R, TBC1D17, RNF148, ABCA10, CHADL, PCDHGB1, KCND3, PSORS1C2, SPINK6, KLHL33, OR56B1, PCDHGB2, KLK6, UTS2B, LOC124903233,
CITED1, TWIST1, FLRT3, CAPSL, IGIP, MORN5, ZBTB20, ZNF407, PRICKLE4, SETSIP, FABP1, CELF6, OR52A5, SDR9C7, DLL4, FBXL8, SLC26A9, ENPP1, KIRREL3, LRRD1, OIT3, CLEC14A, SLC5A8, ZAP70, ARHGAP36,
CPLX4, GLUD2, RAX, SLC39A5, WDR59, SIGLEC5, DICER1, CHRNA10, RPL3L, CACNG1, PCDH8, LYZL6, KIAA2012, DSG3, ZNF467, SERPINE3, KCNRG, CX3CR1, NEUROG2, CLEC5A, GJB3, FOXR1, STEAP4, PTGFR, SPEGNB,
MCHR2, ROPN1L, GPX6, SCEL, GPR33, GPR37L1, LY6H, LY6K, AKAP17A, GATA3, SOAT2, OR10H1, GBP6, SULT1B1, C17orf113, LHFPL7, H2AC1, FREY1, CCDC187, RTL9, CBLIF, CFAP65, VSIR, SQOR, GOLGA6L7,
ASIC3, CDKN2A, FPR1, ZNF98, SLC22A10, SLC22A14, CHRD, TPBGL, GJA3, XPNPEP2, SIX3, HLF, HRH2, ELAVL4, IL36B, CD300LG, EXOC3L1, PIWIL3, COG1, ADGRG1, CCR6, TNFRSF14, TNFRSF17, NXPE2, TUBA3D,
CFAP99, GGT5, DNM2, NUTM2B, MYF6, ALPK1, EXTL1, CEBPA, CERKL, DQX1, THTPA, CXCR4, SPATA31E1, ADAMDEC1, CCDC154, HLTF, NUTM2D, LPAR5, AGR3, TSPAN32, HSPB2, RORC, HTR2A, OR9Q1, FBXO39,
GOLGA8T, TBC1D10C, SLC6A13, C16orf78, C8B, TF, AGAP2, SYNPO2, PRSS33, NT5C1B, PGR, RASA3, RIPK3, OSR1, PRPH, TEX12, PAGE4, MRPS14, CGB7, PCDHGA7, LMOD2, LMOD3, COX7B2, TEKT2, PPP1R14C,
THBD, CLEC18B, NBR1, MAPK8IP2, SLC7A6OS, SMCO3, NRSN1, C5orf46, TMPRSS13, ASCL1, NLRP5, RP1, GPR17, IFNK, INPP5F, PRSS22, BTBD16, CCDC83, SP100, SLC7A4, ST18, CHRM4, RNF224, CYP4A22, GALNT7,
SLC10A6, LAMP3, CHI3L1, CD80, TGM6, HYCC1, ZNF804A, SCAF11, PHKB, GPS2, WNK1, TMPRSS15, GEMIN4, ST8SIA4, CLRN1, PREX2, FUT3, RAB17, ZBTB24, NDUFB3, DUSP26, GABARAP, POU3F2, TBL2, KLHL31,
ESPNL, TMLHE, RRP9, PIDD1, RRP7A, SAMD4A, NF2, EFNB2, KCNIP1, SCRN1, MMP24OS, GALNT13, DACT2, RHOF, C11orf96, CYFIP2, TMEM127, ACAA2, ODAD4, BBC3, CHCHD4, LTO1, MKLN1, POLL, MRFAP1L1,
ST8SIA5, EPRS1, APOBEC3D

Decreased expression (88):
PNMA8B TTLL9 SH2D5 F3 GET4 ELAPOR1 PCDH7 HLA-DPA1 TCEAL2 CLCF1 ARMC10 JAM2 POPDC3 C17orf78 AGBL4 NONO FGF16 VRK2 DIRAS2 ZNF608 TEX261 C1orf162 ARHGAP9 VIM ZBTB16
IRF5 TNFRSF6B GFRA3 RNF227 SH2D7 CBLC WDFY2 RUFY1 KCNS1 SPTBN5 BMX LRRC19 CAGE1 SEC22B RASGRP3 NR5A1 PRSS50 SLC25A35 ART4 AIDA UFSP1 HHAT EVA1B SUMF2 PRTN3
CISH NOXO1 RIPK1 KNTC1 MXI1 MUC4 SSTR2 FSD1 SLC43A2 USP16 IFT25 ACTR3B LIMK1 USP22 ZNF480 CNKSR3 TMEM53 PHPT1 TSTD1 PRPF3 FAM149B1 KLHL4 ALG1 MATN1 SLC20A2
RAF1 FBXO8 NUCB2 PLA2G10 TRPC5 HADH GABRG2 PES1 RWDD1 TMEM97 FANCD2OS SFXN5 WDHD1
